Gene set: CB-83-LF14_0.01uM
Species: Homo sapiens
Database: Harmonizome dataset NIBR DRUG-seq U2OS MoA Box Gene Expression Profiles
Description: Dose=0.01uM, (2S)-1-[2-(3-propan-2-yloxypropylamino)acetyl]pyrrolidine-2-carbonitrile, DP-IV) Inhibitors;DPP-IV;Dipeptidyl Peptidase IV (CD26 targeting DPP4 (Novartis, 15480182)
Link: https://pubchem.ncbi.nlm.nih.gov/compound/15480182
Set type: drug perturbation
Association: gene-drug perturbation associations by differential expression of gene following drug perturbation
Measurement: gene expression by RNA-seq

Increased expression (8):
- SIVA1 (SIVA1 apoptosis inducing factor)
- RPS15A (ribosomal protein S15a)
- LGALS1 (galectin 1)
- TIMP1 (TIMP metallopeptidase inhibitor 1)
- SCAND1 (SCAN domain containing 1)
- LGALS3BP (galectin 3 binding protein)
- ATOX1 (antioxidant 1 copper chaperone)
- RUVBL2 (RuvB like AAA ATPase 2)

Decreased expression (12):
ITGB3BP BAG3 TBC1D20 OGG1 ACSS2 MTFR2 RBM3 EIF4A2 POLR3C MED30 GNAS PRMT6
